Organism: Homo sapiens
Source: Harmonizome dataset LINCS L1000 CMAP Chemical Perturbation Consensus Signatures
Set type: small molecule perturbation
Association: gene-small molecule associations by differential expression of gene following small molecule perturbation
Measurement: gene expression by L1000 assay

Increased expression (2):
PSME1, TBXAS1

Decreased expression (16):
GAPDH, RPL17, MT1X, RPS24, RPL27A, RPS18, RPL19, RPS27, RPS14, RPS11, RPA3, RPLP0, RPLP1, DNAI2, RPL31, RPL6

Gene list: BRD-K43498025
